# 7d GFZ

Organism: Rattus norvegicus
Source: Enrichr library TG GATES 2020
Set type: genes differentially expressed in rat or human cells and tissues after a compound
Resource: https://toxico.nibiohn.go.jp/english/

Genes (454):
Abcc3, Abcc8, Abcc9, Abcg5, Abcg8, Abhd1, Abhd16a, Ablim1, Ablim3, Abtb3, Acaa2, Acacb, Acad11, Acadl, Acadvl, Acat1, Acat2, Acbd4, Acmsd, Aco1, Aco2, Acot1, Acot2, Acot3, Acot4,
Acot7, Acot8, Acot9, Acsl3, Acsm2, Acss2, Acyp2, Adam15, Adam22, Adh4, Adig, Adtrp, Agpat3, Aig1, Akr1c1, Aktip, Aldh1a1, Aldh1l2, Angptl4, Anxa7, Aoc1, Apcs, Apoa4, Apol9a, Apom,
Aqp7, Aqp8, Arap2, Arhgef28, Arl6ip1, Arpp19, Asah2, Asb5, Atp13a5, Atp2b2, Awat1, B4galt5, Bbs2, Bex3, Bmf, C1S1, C8h11orf65, Ca3, Ca5a, Cabcoco1, Cacna2d3, Calcrl, Cavin3, Ccdc62, Ccnd1,
Cd276, Cd46, Cd63, Cdc50b, Cdkl2, Cgref1, Chd1l, Chmp1b, Chrna2, Cidea, Cited2, Clmb, Colq, Cmpk2, Comp, Coq10a, Coro2a, Cpt1a, Cpt1b, Cpt2, Crat, Creb3l3, Creld2, Crem, Crot,
Cryl1, Crym, Csrp1, Ctf1, Ctps2, Ctsc, Cyfip2, Cyp17a1, Cyp1a2, Cyp2d4, Cyp2j4, Cyp2t1, Cyp3a23-3a1, Cyp3a9, Cyp4a1, Cyp4a3, Cyp4a8, Cyp51, Cyp7a1, Cystm1, Dact2, Dcn, Decr1, Decr2, Dennd2d,
Dock11, Dusp6, Ebna1bp2, Ech1, Eci1, Eci2, Ednra, Eeig1, Ehhadh, Elapor1, Elovl1, Elovl6, Emc9, Enc1, Epb41l5, Epcam, Ephx1, Ero1b, Extl1, Fabp4, Fabp7, Fads1, Fads2, Fam120c, Fdft1,
Fdps, Fdx2, Fga, Fgl1, Fhit, Fitm2, Fmo3, Fndc4, Gale, Gca, Gde1, Gfra1, Ghitm, Gls2, Gnat3, Gnmt, Gpd2, Gpr108, Gpr146, Gpsm2, Gpt2, Gpx2, Grtp1, Gsdmd, Gsta3,
Gstm3, Gulo, Hadha, Hadhb, Hdc, Hibch, Hlcs, Hmgcl, Hmgcs1, Hmgcs2, Hmox1, Hsd11b1, Hsd17b2, Hsdl2, Hspa4l, Hspb1, Hsph1, Hyal3, Hycc2, Idh2, Idi1, Ier2, Ier3, Ift122, Ift57,
Igfbp2, IGHM, Il1r1, Ildr2, Impa2, Inpp1, Irak3, Irf2bpl, Jam2, Kat2b, Klf11, Kng2, Krt23, Lactb2, Lin7a, LOC100909739, LOC100910424, LOC100911506, LOC100911946, LOC100912449, LOC100912469, LOC102546784, LOC102547700, LOC102550246, LOC102554026,
LOC102557354, LOC134484068, Lonp2, Lox, Lpcat3, Lrp11, Lrp3, Lrrfip1, Lrtm2, Lss, Lum, Ly75, Mafb, Magee1, Map1lc3a, Map2k6, Mbp, Mcrip2, Me1, Mgat4b, Mgll, Miox, Mlycd, Mmd2, Mpeg1,
Mpzl2, Mrpl49, Mrps18b, Mrps27, Myo1b, Myo5b, Nat8, Nbn, Nceh1, Nectin3, Neu2, Nherf1, Nif3l1, Nim1k, Nipal2, Nnmt, Nox4, Npdc1, Nr1d2, Nr3c1, Nrtn, Nupr1, Nutf2, Oaf, Obp3,
Odc1, Onecut2, Orc3, Paip1, Palmd, Pank1, Parvb, Patj, Pdcl3, Pde7a, Pdgfa, Pdgfra, Pdk4, Pdp2, Pex11a, Pex19, Pgam5, Pgrmc2, Phf19, Phgdh, Pik3c2g, Pkib, Pklr, Pkp2, Plcxd2,
Pld1, Plekhb1, Plekhf1, Plekhh1, Plin2, Plin3, Plin5, Plpp2, Pmm1, Pmvk, Polg, Ppcs, Ppm1h, Ppp2r1b, Prim2, Prkcel1, Prlr, Prodh1, Prss32, Prtg, Pter, Ptgfrn, Ptprk, R3hdm2, Rab30,
Rad23a, Rbbp8, Rbp2, Rbpms, Rcan1, Rdh11, Resf1, Resp18, Rhof, Rhpn2, Ripply1, Rnf144a, Rogdi, Rprm, Rtn4, S1pr1, Sardh, Sat2, Sc5d, Scap, Scn1b, Sdf2l1, Sebox, Secisbp2l, Selenop,
Sephs2, Serpina4, Setd5, Sez6, Sgcb, Sh3d19, Sik2, Slc16a10, Slc1a3, Slc22a25, Slc22a30, Slc22a5, Slc22a8, Slc25a20, Slc25a42, Slc25a48, Slc27a2, Slc29a1, Slc2a5, Slc35d2, Slc37a4, Ca1, Slc43a1, Slc46a1, Slc4a4,
Slc66a3, Slc7a5, Slc7a7, Slco1a4, Slco1a6, Smarca2, Smco4, Smoc1, Smpdl3a, Snx10, Snx21, Sorbs1, Xdh, Sorl1, Spin2b, Spmip11, Spsb4, Sptan1, Sptssa, Srd5a3, Sri, St3gal1, St8sia1, Stac3, Stau2,
Stk24, Stn1, Sugct, Sult1c2a, SUPT3, Syf2, Tars3, Tcn2, Tent5c, Tfcp2, Thnsl1, Timcc, Timm10b, Tkfc, Tlcd1, Tlcd4, Tm7sf2, Tmem106b, Tmem120a, Tmem14c, Tmem163, Tmem38b, Tmem50b, Tmem82, Tmem86a,
Tmod1, Topbp1, Tor3a, Tpd52, Tpst2, Trim2, Trim37, Trmt6, Trub1, Tspan33, Tspo, Tstd3, Tsx, Tusc3, Ufd1, Ugp2, Vegfb, Vnn1, Vwa8, Wfdc3, Wnk1, Xpnpep2, Yars2, Ypel3, Zbtb42,
Zdhhc2, Zdhhc23, Zfp68, Zwint
